Organism: Homo sapiens
Source: Harmonizome dataset CMAP Signatures of Differentially Expressed Genes for Small Molecules
Set type: small molecule perturbation
Association: gene-small molecule associations by differential expression of gene following small molecule perturbation
Measurement: gene expression by microarray

Increased expression (97):
- AGGF1 (angiogenic factor with G-patch and FHA domains 1)
- APOM (apolipoprotein M)
- ARNT (aryl hydrocarbon receptor nuclear translocator)
- ATP2A3 (ATPase sarcoplasmic/endoplasmic reticulum Ca2+ transporting 3)
- ATP6V1G2 (ATPase H+ transporting V1 subunit G2)
- B9D1 (B9 domain containing 1)
- BLTP3B (bridge-like lipid transfer protein family member 3B)
- BMP8B (bone morphogenetic protein 8b)
- BTG2 (BTG anti-proliferation factor 2)
- C3AR1 (complement C3a receptor 1)
- CASP2 (caspase 2)
- CCDC6 (coiled-coil domain containing 6)
- CCNO (cyclin O)
- CD82 (CD82 molecule)
- CDK13 (cyclin dependent kinase 13)
- CES3 (carboxylesterase 3)
- CFAP69 (cilia and flagella associated protein 69)
- CNPPD1 (cyclin Pas1/PHO80 domain containing 1)
- CSF1R (colony stimulating factor 1 receptor)
- CUL2 (cullin 2)
- DAZAP2 (DAZ associated protein 2)
- DOCK6 (dedicator of cytokinesis 6)
- EPHX2 (epoxide hydrolase 2)
- ETV5 (ETS variant transcription factor 5)
- GLB1L (galactosidase beta 1 like)
- GPATCH4 (G-patch domain containing 4 (gene/pseudogene))
- GPR137 (G protein-coupled receptor 137)
- GPR27 (G protein-coupled receptor 27)
- HDAC7 (histone deacetylase 7)
- HLA-C (major histocompatibility complex, class I, C)
- HOMER3 (homer scaffold protein 3)
- HPGD (15-hydroxyprostaglandin dehydrogenase)
- IDS (iduronate 2-sulfatase)
- IFT27 (intraflagellar transport 27)
- IQCC (IQ motif containing C)
- JAM3 (junctional adhesion molecule 3)
- KCNIP1 (potassium voltage-gated channel interacting protein 1)
- KRT19P2 (keratin 19 pseudogene 2)
- LMAN1 (lectin, mannose binding 1)
- LRP6 (LDL receptor related protein 6)
- LRRC37A3 (leucine rich repeat containing 37 member A3)
- MAP2K7 (mitogen-activated protein kinase kinase 7)
- MAST3 (microtubule associated serine/threonine kinase 3)
- MGC12488
- MOBP (myelin associated oligodendrocyte basic protein)
- MRPS18C (mitochondrial ribosomal protein S18C)
- MTCL2 (microtubule crosslinking factor 2)
- NF2 (NF2, moesin-ezrin-radixin like (MERLIN) tumor suppressor)
- NLE1 (notchless homolog 1)
- NME5 (NME/NM23 family member 5)
- NPIPB3 (nuclear pore complex interacting protein family member B3)
- OR2B6 (olfactory receptor family 2 subfamily B member 6)
- PBX2 (PBX homeobox 2)
- PBXIP1 (PBX homeobox interacting protein 1)
- PCDHB13 (protocadherin beta 13)
- PCDHGB5 (protocadherin gamma subfamily B, 5)
- PCNX1 (pecanex 1)
- PCYT1A (phosphate cytidylyltransferase 1A, choline)
- PIGC (phosphatidylinositol glycan anchor biosynthesis class C)
- PIK3IP1 (phosphoinositide-3-kinase interacting protein 1)
- PLAU (plasminogen activator, urokinase)
- PLEC (plectin)
- PRDX2 (peroxiredoxin 2)
- PRKAR2A (protein kinase cAMP-dependent type II regulatory subunit alpha)
- PTHLH (parathyroid hormone like hormone)
- RAB6A (RAB6A, member RAS oncogene family)
- RALGPS2 (Ral GEF with PH domain and SH3 binding motif 2)
- RBFOX1 (RNA binding fox-1 homolog 1)
- RNF17 (ring finger protein 17)
- RPL10L (ribosomal protein L10 like)
- S100A8 (S100 calcium binding protein A8)
- SCAND2P (SCAN domain containing 2 pseudogene)
- SLC48A1 (solute carrier family 48 member 1)
- SLC7A8 (solute carrier family 7 member 8)
- SMAD3 (SMAD family member 3)
- SMUG1 (single-strand-selective monofunctional uracil-DNA glycosylase 1)
- SYNJ1 (synaptojanin 1)
- TAF1 (TATA-box binding protein associated factor 1)
- TBCD (tubulin folding cofactor D)
- TBL1Y (transducin beta like 1 Y-linked)
- TBX3 (T-box transcription factor 3)
- THNSL2 (threonine synthase like 2)
- TMEFF1 (transmembrane protein with EGF like and two follistatin like domains 1)
- TMPRSS2 (transmembrane serine protease 2)
- TNFRSF10C (TNF receptor superfamily member 10c)
- TNFRSF21 (TNF receptor superfamily member 21)
- TRIM14 (tripartite motif containing 14)
- TRIM36 (tripartite motif containing 36)
- TULP3 (TUB like protein 3)
- VDAC3 (voltage dependent anion channel 3)
- VIPR1 (vasoactive intestinal peptide receptor 1)
- WSB1 (WD repeat and SOCS box containing 1)
- WWOX (WW domain containing oxidoreductase)
- ZER1 (zyg-11 related cell cycle regulator)
- ZNF493 (zinc finger protein 493)
- ZNF592 (zinc finger protein 592)
- ZNF609 (zinc finger protein 609)

Decreased expression (99):
- ADAP2 (ArfGAP with dual PH domains 2)
- ADPRM (ADP-ribose/CDP-alcohol diphosphatase, manganese dependent)
- AP5S1 (adaptor related protein complex 5 subunit sigma 1)
- ARID3B (AT-rich interaction domain 3B)
- ARMCX2 (armadillo repeat containing X-linked 2)
- ATF7IP2 (activating transcription factor 7 interacting protein 2)
- BCL11B (BCL11 transcription factor B)
- BCL2A1 (BCL2 related protein A1)
- BMP15 (bone morphogenetic protein 15)
- C10orf95 (chromosome 10 open reading frame 95)
- C19orf73 (chromosome 19 open reading frame 73)
- CLDN1 (claudin 1)
- CLEC4E (C-type lectin domain family 4 member E)
- CNNM4 (cyclin and CBS domain divalent metal cation transport mediator 4)
- COPZ2 (coat protein complex I subunit zeta 2)
- CORT (cortistatin)
- CYP17A1 (cytochrome P450 family 17 subfamily A member 1)
- CYP26A1 (cytochrome P450 family 26 subfamily A member 1)
- CYP2B7P (cytochrome P450 family 2 subfamily B member 7, pseudogene)
- DCAF13 (DDB1 and CUL4 associated factor 13)
- DENND5B (DENN domain containing 5B)
- DNAJC24 (DnaJ heat shock protein family (Hsp40) member C24)
- DNMT3A (DNA methyltransferase 3 alpha)
- DRC8 (dynein regulatory complex subunit 8)
- DYRK3 (dual specificity tyrosine phosphorylation regulated kinase 3)
- DYSF (dysferlin)
- EFHD2 (EF-hand domain family member D2)
- ERN2 (endoplasmic reticulum to nucleus signaling 2)
- FARP2 (FERM, ARH/RhoGEF and pleckstrin domain protein 2)
- FBXO4 (F-box protein 4)
- FER (FER tyrosine kinase)
- FGF13 (fibroblast growth factor 13)
- GABRA2 (gamma-aminobutyric acid type A receptor subunit alpha2)
- GALK1 (galactokinase 1)
- GATA4 (GATA binding protein 4)
- GDAP1 (ganglioside induced differentiation associated protein 1)
- GPR157 (G protein-coupled receptor 157)
- GUCY1B2 (guanylate cyclase 1 soluble subunit beta 2 (pseudogene))
- H1-3 (H1.3 linker histone, cluster member)
- H2BC17 (H2B clustered histone 17)
- H3C8 (H3 clustered histone 8)
- HCFC2 (host cell factor C2)
- HDAC5 (histone deacetylase 5)
- HOXC10 (homeobox C10)
- HOXC5 (homeobox C5)
- HS3ST3A1 (heparan sulfate-glucosamine 3-sulfotransferase 3A1)
- HTR1E (5-hydroxytryptamine receptor 1E)
- IFI27 (interferon alpha inducible protein 27)
- IGFLR1 (IGF like family receptor 1)
- IL1B (interleukin 1 beta)
- IL4R (interleukin 4 receptor)
- IRF2BP1 (interferon regulatory factor 2 binding protein 1)
- KCNN2 (potassium calcium-activated channel subfamily N member 2)
- LHPP (phospholysine phosphohistidine inorganic pyrophosphate phosphatase)
- LHX1 (LIM homeobox 1)
- LRRC8E (leucine rich repeat containing 8 VRAC subunit E)
- MACF1 (microtubule actin crosslinking factor 1)
- MICAL1 (microtubule associated monooxygenase, calponin and LIM domain containing 1)
- MRPL41 (mitochondrial ribosomal protein L41)
- MTHFD2L (methylenetetrahydrofolate dehydrogenase (NADP+ dependent) 2 like)
- MYF5 (myogenic factor 5)
- NPIPB15 (nuclear pore complex interacting protein family member B15)
- PEX26 (peroxisomal biogenesis factor 26)
- PIK3C2B (phosphatidylinositol-4-phosphate 3-kinase catalytic subunit type 2 beta)
- PIM2 (Pim-2 proto-oncogene, serine/threonine kinase)
- PLCD1 (phospholipase C delta 1)
- PNKP (polynucleotide kinase 3'-phosphatase)
- POLL (DNA polymerase lambda)
- POLR1HASP (POLR1H antisense, pseudogene)
- POM121 (POM121 transmembrane nucleoporin)
- PREX2 (phosphatidylinositol-3,4,5-trisphosphate dependent Rac exchange factor 2)
- RAB30 (RAB30, member RAS oncogene family)
- RIPK4 (receptor interacting serine/threonine kinase 4)
- ROM1 (retinal outer segment membrane protein 1)
- RPL13P5 (ribosomal protein L13 pseudogene 5)
- SAA4 (serum amyloid A4, constitutive)
- SAMD9 (sterile alpha motif domain containing 9)
- SGTA (small glutamine rich tetratricopeptide repeat co-chaperone alpha)
- SIGLEC15 (sialic acid binding Ig like lectin 15)
- SLC25A28 (solute carrier family 25 member 28)
- SLC38A12 (solute carrier family 38 member 12)
- SLC3A1 (solute carrier family 3 member 1)
- SLC44A1 (solute carrier family 44 member 1)
- SLC47A1 (solute carrier family 47 member 1)
- SPSB1 (splA/ryanodine receptor domain and SOCS box containing 1)
- STBD1 (starch binding domain 1)
- STEAP1 (STEAP family member 1)
- TAF15 (TATA-box binding protein associated factor 15)
- TARP (TCR gamma alternate reading frame protein)
- TCTA (T cell leukemia translocation altered)
- TMEM212 (transmembrane protein 212)
- TMSB15A (thymosin beta 15A)
- TPCN1 (two pore segment channel 1)
- TRPV1 (transient receptor potential cation channel subfamily V member 1)
- UBTD1 (ubiquitin domain containing 1)
- VASH2 (vasohibin 2)
- WDR91 (WD repeat domain 91)
- ZIC3 (Zic family zinc finger 3)
- ZNF134 (zinc finger protein 134)

Gene set: khellin-4987
